Organism: Homo sapiens
Source: Harmonizome dataset CMAP Signatures of Differentially Expressed Genes for Small Molecules
Set type: small molecule perturbation
Association: gene-small molecule associations by differential expression of gene following small molecule perturbation
Measurement: gene expression by microarray

Increased expression (98):
KPNA5, SIDT2, MAP7, QTMAN, MIIP, TBC1D2, PPP1R16B, IFFO1, E2F4, GNA13, ATP11A, MYB, GABRB2, NR4A3, RBFOX2, SOCS3, TIMP1, ZFPL1, TRADD, ETAA1, C1orf56, CSGALNACT1, EFEMP2, DBNDD1, THBS1,
TNFRSF8, CLEC4E, ID3, CNOT4, SIGLEC7, NFKBIB, RRBP1, TMCC1, CDADC1, RBM5, MST1, PPP1R7, CENPA, CTNS, SIPA1L1, EPHB2, ERCC6L, STS, INF2, ERCC6, SLC12A8, KYNU, IGFLR1, MPZ, ADGRL1,
SH2D2A, CLIP2, IL1B, BCKDHB, ERN2, MYL10, AXL, SOCS1, SEL1L3, UTY, PPFIBP1, NCOA2, CREM, TNFRSF12A, EPHB6, CCS, NRP1, FTH1, CFLAR, SDC2, CTSB, PORCN, ACADS, DGAT1, CYTH1,
NIPAL2, TRD, FTH1P5, CD38, NES, CD86, SLC31A2, FAM149B1, IQSEC1, MRTFB, FAM13A, MTUS1, HLA-DRA, BAD, GLP1R, MAP2K7, CCL22, CRYL1, AURKA, DUSP1, ING4, CRELD1, EPS8L1

Decreased expression (100):
- RNH1 (ribonuclease/angiogenin inhibitor 1)
- PIM2 (Pim-2 proto-oncogene, serine/threonine kinase)
- AAAS (aladin WD repeat nucleoporin)
- CTSG (cathepsin G)
- APOL6 (apolipoprotein L6)
- NOL6 (nucleolar protein 6)
- RUVBL1 (RuvB like AAA ATPase 1)
- PLXND1 (plexin D1)
- CHST12 (carbohydrate sulfotransferase 12)
- GPHN (gephyrin)
- TAF1A (TATA-box binding protein associated factor, RNA polymerase I subunit A)
- ANXA3 (annexin A3)
- DNAJC1 (DnaJ heat shock protein family (Hsp40) member C1)
- MRPL12 (mitochondrial ribosomal protein L12)
- NAT10 (N-acetyltransferase 10)
- NOC3L (NOC3 like DNA replication regulator)
- HEATR3 (HEAT repeat containing 3)
- RBM28 (RNA binding motif protein 28)
- ZNF671 (zinc finger protein 671)
- CCDC86 (coiled-coil domain containing 86)
- NKRF (NFKB repressing factor)
- RPIA (ribose 5-phosphate isomerase A)
- RPS6KA4 (ribosomal protein S6 kinase A4)
- ARHGAP10 (Rho GTPase activating protein 10)
- PNMA1 (PNMA family member 1)
- TMEM177 (transmembrane protein 177)
- ANKRD55 (ankyrin repeat domain 55)
- FAM86B1 (family with sequence similarity 86 member B1 (gene/pseudogene))
- LZTR1 (leucine zipper like post translational regulator 1)
- FAM216A (family with sequence similarity 216 member A)
- SCRIB (scribble planar cell polarity protein)
- WDR43 (WD repeat domain 43)
- DNAJC11 (DnaJ heat shock protein family (Hsp40) member C11)
- PRR7 (proline rich 7, synaptic)
- HSPA4L (heat shock protein family A (Hsp70) member 4 like)
- DIP2A (DIP2 acetate--CoA ligase A)
- RLIG1 (RNA 5'-phosphate and 3'-OH ligase 1)
- PIP4K2C (phosphatidylinositol-5-phosphate 4-kinase type 2 gamma)
- MTERF4 (mitochondrial transcription termination factor 4)
- MMACHC (metabolism of cobalamin associated C)
- SLC17A9 (solute carrier family 17 member 9)
- C2CD2 (C2 calcium dependent domain containing 2)
- BYSL (bystin like)
- PIK3C2B (phosphatidylinositol-4-phosphate 3-kinase catalytic subunit type 2 beta)
- TTF2 (transcription termination factor 2)
- RPS6KB2 (ribosomal protein S6 kinase B2)
- RMND1 (required for meiotic nuclear division 1 homolog)
- UBE2NL (ubiquitin conjugating enzyme E2 N like (gene/pseudogene))
- CHST10 (carbohydrate sulfotransferase 10)
- EXOSC5 (exosome component 5)
- ZNF536 (zinc finger protein 536)
- GPR63 (G protein-coupled receptor 63)
- TYW1 (tRNA-yW synthesizing protein 1 homolog)
- FADS2 (fatty acid desaturase 2)
- MRTO4 (MRT4 homolog, ribosome maturation factor)
- MGAT4A (alpha-1,3-mannosyl-glycoprotein 4-beta-N-acetylglucosaminyltransferase A)
- ERMAP (erythroblast membrane associated protein (Scianna blood group))
- PSAT1 (phosphoserine aminotransferase 1)
- USP20 (ubiquitin specific peptidase 20)
- TFAP4 (transcription factor AP-4)
- REXO4 (RNA exonuclease 4)
- FAM13B (family with sequence similarity 13 member B)
- BBS7 (Bardet-Biedl syndrome 7)
- MYL12A (myosin light chain 12A)
- PALS2 (protein associated with LIN7 2, MAGUK p55 family member)
- SDHAF3 (succinate dehydrogenase complex assembly factor 3)
- PFAS (phosphoribosylformylglycinamidine synthase)
- CBS (cystathionine beta-synthase)
- METTL8 (methyltransferase 8, tRNA N3-cytidine)
- SLC2A6 (solute carrier family 2 member 6)
- TRPV2 (transient receptor potential cation channel subfamily V member 2)
- SNX15 (sorting nexin 15)
- WDR3 (WD repeat domain 3)
- IFNAR1 (interferon alpha and beta receptor subunit 1)
- GALT (galactose-1-phosphate uridylyltransferase)
- CGREF1 (cell growth regulator with EF-hand domain 1)
- SRD5A3 (steroid 5 alpha-reductase 3)
- DYRK3 (dual specificity tyrosine phosphorylation regulated kinase 3)
- SEH1L (SEH1 like nucleoporin)
- PGPEP1 (pyroglutamyl-peptidase I)
- LGR4 (leucine rich repeat containing G protein-coupled receptor 4)
- FBXL15 (F-box and leucine rich repeat protein 15)
- CEP72 (centrosomal protein 72)
- C3 (complement C3)
- PSMA3 (proteasome 20S subunit alpha 3)
- TEC (tec protein tyrosine kinase)
- CIAO3 (cytosolic iron-sulfur assembly component 3)
- NIP7 (nucleolar pre-rRNA processing protein NIP7)
- IPPK (inositol-pentakisphosphate 2-kinase)
- RSAD1 (radical S-adenosyl methionine domain containing 1)
- SLC27A5 (solute carrier family 27 member 5)
- IFT57 (intraflagellar transport 57)
- GTF2H3 (general transcription factor IIH subunit 3)
- ABHD18 (abhydrolase domain containing 18)
- BCS1L (BCS1 ubiquinol-cytochrome c reductase complex chaperone)
- SLC8B1 (solute carrier family 8 member B1)
- CA2 (carbonic anhydrase 2)
- PUS7 (pseudouridine synthase 7)
- UBFD1 (ubiquitin family domain containing 1)
- ISOC2 (isochorismatase domain containing 2)

Gene list: betazole-1854
